# LJP006 A375 24H-QL-X-138-3.33

Organism: Homo sapiens
Source: Enrichr library LINCS L1000 Chem Pert
Set type: genes differentially expressed after treatment with a drug or compound
Resource: https://clue.io/

Up-regulated or higher (97):
- AHNAK2 (AHNAK nucleoprotein 2)
- AMDHD2 (amidohydrolase domain containing 2)
- AREG (amphiregulin)
- ARHGAP29 (Rho GTPase activating protein 29)
- ARHGEF2 (Rho/Rac guanine nucleotide exchange factor 2)
- ATF3 (activating transcription factor 3)
- ATF4 (activating transcription factor 4)
- BIRC2 (baculoviral IAP repeat containing 2)
- BIRC3 (baculoviral IAP repeat containing 3)
- CCNG2 (cyclin G2)
- CD44 (CD44 molecule (IN blood group))
- CDKN1A (cyclin dependent kinase inhibitor 1A)
- CEBPB (CCAAT enhancer binding protein beta)
- CHI3L1 (chitinase 3 like 1)
- CHIC2 (cysteine rich hydrophobic domain 2)
- CIRBP (cold inducible RNA binding protein)
- CLGN (calmegin)
- COL14A1 (collagen type XIV alpha 1 chain)
- CSGALNACT2 (chondroitin sulfate N-acetylgalactosaminyltransferase 2)
- CYLD (CYLD lysine 63 deubiquitinase)
- DDB2 (damage specific DNA binding protein 2)
- DDIT3 (DNA damage inducible transcript 3)
- DDX21 (DExD-box helicase 21)
- DLC1 (DLC1 Rho GTPase activating protein)
- DNAJB2 (DnaJ heat shock protein family (Hsp40) member B2)
- DUSP1 (dual specificity phosphatase 1)
- DUSP5 (dual specificity phosphatase 5)
- DUSP8 (dual specificity phosphatase 8)
- EGFR (epidermal growth factor receptor)
- EGR1 (early growth response 1)
- EIF5 (eukaryotic translation initiation factor 5)
- ETS1 (ETS proto-oncogene 1, transcription factor)
- FAS (Fas cell surface death receptor)
- FGF2 (fibroblast growth factor 2)
- FHL2 (four and a half LIM domains 2)
- FOXD1 (forkhead box D1)
- GADD45A (growth arrest and DNA damage inducible alpha)
- GADD45B (growth arrest and DNA damage inducible beta)
- GAS6 (growth arrest specific 6)
- GATAD1 (GATA zinc finger domain containing 1)
- GEM (GTP binding protein overexpressed in skeletal muscle)
- GREM1 (gremlin 1, DAN family BMP antagonist)
- H1-0 (H1.0 linker histone)
- H1-2 (H1.2 linker histone, cluster member)
- H2AC6 (H2A clustered histone 6)
- H2BC12 (H2B clustered histone 12)
- H2BC12L (H2B clustered histone 12 like)
- H2BC5 (H2B clustered histone 5)
- HDAC9 (histone deacetylase 9)
- HES1 (hes family bHLH transcription factor 1)
- IER5 (immediate early response 5)
- IFRD1 (interferon related developmental regulator 1)
- IRF7 (interferon regulatory factor 7)
- ISG20 (interferon stimulated exonuclease gene 20)
- KDM5B (lysine demethylase 5B)
- KLF10 (KLF transcription factor 10)
- KLF2 (KLF transcription factor 2)
- KLF4 (KLF transcription factor 4)
- KLF6 (KLF transcription factor 6)
- KLF7 (KLF transcription factor 7)
- KYNU (kynureninase)
- LIF (LIF interleukin 6 family cytokine)
- LOC100499177
- MAFF (MAF bZIP transcription factor F)
- MDFIC (MyoD family inhibitor domain containing)
- MYC (MYC proto-oncogene, bHLH transcription factor)
- NPC1 (NPC intracellular cholesterol transporter 1)
- NPDC1 (neural proliferation, differentiation and control 1)
- ODC1 (ornithine decarboxylase 1)
- PCK2 (phosphoenolpyruvate carboxykinase 2, mitochondrial)
- PMAIP1 (phorbol-12-myristate-13-acetate-induced protein 1)
- PPP1R15A (protein phosphatase 1 regulatory subunit 15A)
- RELB (RELB proto-oncogene, NF-kB subunit)
- RIOK3 (RIO kinase 3)
- RRAD (RRAD, Ras related glycolysis inhibitor and calcium channel regulator)
- SCG5 (secretogranin V)
- SFRP1 (secreted frizzled related protein 1)
- SIRT1 (sirtuin 1)
- SLC30A1 (solute carrier family 30 member 1)
- SLC38A1 (solute carrier family 38 member 1)
- SLC7A1 (solute carrier family 7 member 1)
- SMAD1 (SMAD family member 1)
- SOX9 (SRY-box transcription factor 9)
- SQSTM1 (sequestosome 1)
- STX1A (syntaxin 1A)
- SWAP70 (switching B cell complex subunit SWAP70)
- TNFRSF10B (TNF receptor superfamily member 10b)
- TNFRSF12A (TNF receptor superfamily member 12A)
- TSC22D2 (TSC22 domain family member 2)
- TUFT1 (tuftelin 1)
- TXNL4B (thioredoxin like 4B)
- UFM1 (ubiquitin fold modifier 1)
- VEGFC (vascular endothelial growth factor C)
- WEE1 (WEE1 G2 checkpoint kinase)
- ZFP36 (ZFP36 zinc finger CCCH-type)
- ZFP36L2 (ZFP36 like 2 zinc finger CCCH-type)
- ZMAT3 (zinc finger matrin-type 3)

Down-regulated or lower (118):
IFITM3, ARL3, ADI1, SORD, DNM1, SERPING1, TPM4, ITM2C, EPHA3, HSPA1A, CD14, MAOA, SCD, THBS1, CETN2, ARHGEF6, KRT18, ANP32E, AQP3, CTSC, LAMB1, CTSH, AKR1B10, NQO2, COL4A5,
NEDD9, KRT8, HEY1, NDRG2, FGFR3, IFITM2, AKR7A2, ERMP1, TSPAN13, PSIP1, EFEMP1, TF, NID1, DAG1, AKR1C3, PHGDH, GATA3, TIMP3, MARCKSL1, ARL6IP5, TBL1X, SPARC, CEACAM1, HCLS1, OLFM4,
ABCC4, CDC42, CRYZ, GSTM3, NR2F2, A2M, GPX3, PDIA4, G6PD, CCNA2, CSTA, PPARG, SLC27A2, STMN1, C3, FSTL1, MGP, HDAC1, CBR1, TRAPPC3, PSMA2, PEBP1, MYBL2, KIF20A, MATN2,
MAP7, TNFSF10, ALDH1A1, PRKAR2B, PBX1, LAPTM4B, SNX10, GNG11, DLGAP5, LMNB1, NDRG3, PDIA3, MLLT11, TACSTD2, PTGDS, IGFBP2, ARHGDIB, HSPB8, SDC2, COCH, LIPA, ERBB3, SRGN, WWTR1, IGFBP7,
LAPTM5, ALDOC, CYB5A, SPARCL1, DDIT4, PIR, ALDH1A3, CACYBP, CAPZB, TMEM14A, NNMT, MMP1, B3GNT1, CAT, SEL1L3, PRR15L, CFI, S100A4
